LJP009 PC3 24H-RAF 265-3.33
Homo sapiens, Enrichr library LINCS L1000 Chem Pert

Set type: genes differentially expressed after treatment with a drug or compound
Resource: https://clue.io/

Up-regulated or higher (36):
GPR183, PHGDH, RGS1, YARS1, SHMT2, REG1A, ADIPOQ, COL1A1, SEPTIN10, CARS1, PSPH, MTHFD2, ASS1, APOLD1, SLC3A2, COL11A1, CCR7, XYLT1, IFRD1, ASNS, PLS3, BEX1, CHAC1, PSAT1, TRIB3,
SLC7A5, POSTN, CD83, GARS1, SLC7A1, G0S2, MAPKAPK5, SNHG32, ADH1B, IGL, MARCHF8

Down-regulated or lower (34):
ADORA2B, AK4, APOC1, AQP3, ASRGL1, BNIP3, CALML5, CBR3, COL4A5, CRABP1, CXCL14, DPYD, EDN3, ENO2, FAM162A, GOLGA8A, GPM6B, HMG20B, HPRT1, IGFBP2, MCAM, NDRG1, NPEPL1, PLIN2, PLTP,
S100A9, SCGB1D2, SCGB2A1, SCGB2A2, SERPINA3, SLC47A1, SMC1A, YTHDF1, ZNF395
